Ivermectin_COLO 205
Homo sapiens, Harmonizome dataset Tahoe Therapeutics Tahoe 100M Perturbation Atlas

Ivermectin perturbation in COLO 205 cell line (Tahoe Therapeutics)

Set type: drug perturbation
Association: gene-drug perturbation associations by differential expression of gene following drug perturbation
Measurement: gene expression by RNA-seq

Increased expression (100):
DSCAM, SPTBN1, MACC1, CCNL1, STK24, MBNL2, ERRFI1, NCKAP5, RALGAPA2, PTBP3, ELF3, UBR2, MYO1E, NAMPT, P4HA1, B4GALT5, MEIS2, TOP2A, CPEB4, LRCH1, TMEM51, TUFT1, VMP1, BTBD9, ZMYM2,
MYH9, COG6, ZBTB20, OCLN, ALPK1, EPS8, PTEN, RBM26, FOXP1, RBM39, GRK3, UTY, ST14, COPA, MBOAT2, EHF, BCLAF1, ZDHHC20, CENPF, PPARGC1A, ENOX1, SAMD4A, TXNIP, WDR26, CD46,
TMEM62, LNX1, DNAJC15, ZNF638, PHF3, PAN3, ATXN1, UBL3, PHC3, LRRC1, TM9SF3, MKI67, RERE, SPATS2L, TPCN1, FHIP1A, MCTP2, SPG11, ETNK1, FHL2, OGA, FOSL2, AOPEP, SBF2, CREB3L2,
AFF1, CDHR2, GPCPD1, SEC31A, RNF43, ITPKC, ATM, GPRC5A, DIS3, SF3B1, UBR1, FNIP1, VPS13B, YEATS2, ARHGAP32, FKBP9, RNF149, ATOSA, ASPM, KLHL24, PDZD8, TIPARP, TNFRSF10B, BHLHE40, KDM6A

Decreased expression (100):
TPT1, B2M, PTMA, LCN2, GAPDH, EPSTI1, GMDS, IFI6, LYZ, HLA-B, RNF213, XAF1, ANXA2, HCN1, SP100, NPSR1, C6orf132, HSPA5, PLA2G2A, GCLC, STAT1, PARP14, IFIT3, ACTG1, ARHGAP26,
FTL, PERP, IFI27, MX2, STS, TSHZ2, RPL35A, RPL34, HSP90AA1, INTS6, TMSB10, AREG, PLSCR2, TM4SF19, RPS6, S100A6, IFIT2, RIGI, RPL23, RSAD2, SQSTM1, IGFBP3, PKM, CYP3A5, NT5C3A,
SLC38A1, RPS19, CHST11, IER3, RPLP1, ZSWIM6, NFAT5, MT2A, CATSPERB, RPL19, RPL7L1, TM4SF1, CTNNA1, MAML2, RPS8, RAB7A, MX1, PRKCA, CUX1, CST3, ABLIM1, DDX60, HLA-C, IFITM3, RPL12,
KRT18, KRT19, YWHAB, ATP1B1, ENO1, RPS24, ASPH, UBC, S100A10, LOC102724023, TNFSF10, HLA-E, SAMD9L, OAS2, PGK1, SSH2, HLA-A, MSI2, PMP22, LPP, MUC20, LAMA4, IFIH1, EGR1, VDAC1
